# BRD-K22185032

Organism: Homo sapiens
Source: Harmonizome dataset LINCS L1000 CMAP Chemical Perturbation Consensus Signatures
Set type: small molecule perturbation
Association: gene-small molecule associations by differential expression of gene following small molecule perturbation
Measurement: gene expression by L1000 assay

Increased expression (175):
NEK7, AGFG2, SSBP2, RND2, CADM4, DOCK1, PTPRF, APOC1, IGSF3, TP53AIP1, ARNT2, TCP10L3, MTARC2, NECAP2, ATP10D, SMAD9, PGK1, UBE2E1, POU3F2, LRRC1, RBFOX2, ORC3, SULF1, FAM163A, ODAM,
PTPRJ, RAD21, IGFBP3, MINAR1, MMP11, PHKA1, DNASE2B, GJA1, CIAO3, SPEG, ABCG1, BMPR1B, BAALC, INSIG2, PRSS12, ZNF573, TRIM2, GOLGA2P5, COL1A2, SMARCA5, CYP2R1, PBX3, LAMB4, NONO, FCER2,
GPD2, NREP, MAB21L2, ZNF750, ERBIN, FASTKD1, PTPRK, PRKAG2, EPCIP, GNG12, SNX13, FKBP1A, GGA2, KLK15, COL4A1, SV2A, SLC16A10, ARHGAP12, EXT1, PLP2, ABCA1, RFTN1, KLHDC8A, ATRN, LINC00939,
PLS3, SAP30, HLA-DPA1, MAP3K7CL, WNT5A, GATA4, MATCAP2, GLOD4, FBXO38, KTN1, NBR1, DNMT1, CD52, SMARCA1, PTPN13, ZEB1, DDX1, BCLAF1, SNX16, TDRD1, DOCK10, PXDN, KCNIP1, PLA2G5, H2BC5,
VAMP7, ALDH2, LIMCH1, MATR3, FOXE1, SLC1A1, KATNIP, GREM1, F12, PUM2, ATP1B2, MSR1, AICDA, SUN1, TMEM45A, DENND2B, HSDL2, ANKRD40CL, PRPSAP1, EFNA3, CAMK4, SMARCD3, REPIN1, TRIM14, TAGLN2,
FAM193B, NOAZFP, EN1, ITPR2, ID3, IGFBP7, PRDX3, ABCD3, GRAMD2B, KCTD20, SEC14L1P1, UBXN4, DPY19L2P2, FAM114A1, CYP39A1, HEMK2, CALD1, GPSM3, NXPH4, PEX11A, ANGPT2, ZNF177, TGFB1, CHMP5, FCGBP,
CALML5, CACNA2D1, PDCD6IP, SRSF1, FOXN3, MAB21L1, PIN4, TLR5, MN1, MGST2, NEAT1, DDX60, ASTN1, ADRB1, SOX30, TAF7L, KREMEN2, BET1L, FZD7, FOXD1, FAT1, IQSEC2, HLCS, CDKL3, SEC23IP

Decreased expression (206):
MSRA, AMPH, IL22, KIF5A, DNAAF8, GAREM1, TMEM176A, SLCO4C1, C10orf95, SLC22A6, PRDM1, BTN2A3P, DRICH1, PTGER4, UPK1A, MANF, AREG, TMEM176B, MUL1, AOC1, F11R, EXOC3, ADIRF, DGCR5, TCN1,
NPY5R, TNFAIP6, IGF1, TNN, UPK3A, MMP17, CSF3, RBBP8, PRY, AFF2, PTH1R, PPP2R2A, GSTM5, SYT1, RRAGC, REN, TIAM2, GMEB2, HPS1, KLK12, ZNF835, TRPV5, ADGRG3, PIM2, MMP9,
XPNPEP2, ELF5, ALOX12, FMO1, ENPEP, CHRNB2, GLYAT, IL18RAP, KCMF1, PRSS1, TEC, PCDHGA9, CCDC9, HSPA1A, PTGDS, PHTF1, HTT, TMEM151B, ZNF592, SLC5A2, KCNJ15, NPY1R, LMTK1, PLEKHO2, PDZK1,
RABGGTA, HSPA1L, ADCK2, CEACAM8, KCNMB4, PHC2, RAP2B, MYG1, GZMB, AFG3L2, TXLNA, TFF1, PLEKHG3, NPHS2, TFF3, PEX10, RECQL, OR2S2, KCNMB3, GPR137, ZNF8, SP2, GPN2, ABCC2, KLRK1,
RBM19, IP6K1, RPS27A, PGLYRP1, ZDHHC18, BUD23, ACRV1, MS4A3, TRAPPC6A, IL33R, LAMC2, BTG2-DT, C11orf68, MATN3, ZNF165, SERPINA1, HEY2, MMP8, FBXW4, KIR2DL1, BLK, STAT5A, RFX3, S100A12, PALM,
MYO19, XBP1, FKBP6, HMCES, TBC1D30, TSPAN14, GDF15, RMDN3, NOP14, CABYR, SEMA4A, BPI, OMD, DNAJB12, FRAS1, PTN, TINAGL1, KIAA0319L, DMTN, SPINT1, ANKRD40, ADGRE3, SEMA4C, CAMKK2, CBFA2T3,
EGFL6, MYL3, GFRA3, DENND2D, MON1B, RTF2, STX18, SLC13A1, CES1, GLDC, PGR, HDC, SLC12A4, DPT, RGL1, BHMT2, PHLDA3, NAV3, MYCL, CDH3, ADAMTS5, GEMIN7, MCTP1, SLC7A8, MAEA,
TOB2, VRK3, MEOX1, SELP, TMPRSS11E, BIN1, KIFC3, CETN1, HACL2, MYL5, MYO16, URGCP, MIR124-1HG, BABAM1, SLC2A9, CLBA1, CYRIA, DOLK, COX15, HBBP1, DFFB, BMP5, ZNF142, SH3GL2, TMEM222,
PIP4K2C, MRPL52, SIGLEC5, CUZD1, NINJ2, ADRA2A
